CPC006 PC3 6H-pp-30-11.1
Homo sapiens, Enrichr library LINCS L1000 Chem Pert

Set type: genes differentially expressed after treatment with a drug or compound
Resource: https://clue.io/

Up-regulated or higher (48):
- ABI2 (abl interactor 2)
- AGK (acylglycerol kinase)
- AKAP13 (A-kinase anchoring protein 13)
- AMDHD2 (amidohydrolase domain containing 2)
- ANAPC5 (anaphase promoting complex subunit 5)
- AP2B1 (adaptor related protein complex 2 subunit beta 1)
- APEH (acylaminoacyl-peptide hydrolase)
- ARG1 (arginase 1)
- ASB4 (ankyrin repeat and SOCS box containing 4)
- ATF4 (activating transcription factor 4)
- ATP2C1 (ATPase secretory pathway Ca2+ transporting 1)
- ATXN2L (ataxin 2 like)
- C1QB (complement C1q B chain)
- CA14 (carbonic anhydrase 14)
- CAPN6 (calpain 6)
- CASKIN2 (CASK interacting protein 2)
- CCDC144A (coiled-coil domain containing 144A)
- CCND2 (cyclin D2)
- CDV3 (CDV3 homolog)
- CEBPD (CCAAT enhancer binding protein delta)
- CEP76 (centrosomal protein 76)
- CEP97 (centrosomal protein 97)
- CFAP410 (cilia and flagella associated protein 410)
- CHRNA2 (cholinergic receptor nicotinic alpha 2 subunit)
- CLIP1 (CAP-Gly domain containing linker protein 1)
- COPS7B (COP9 signalosome subunit 7B)
- CTNNAL1 (catenin alpha like 1)
- CTSL (cathepsin L)
- CTSZ (cathepsin Z)
- CXCR5 (C-X-C motif chemokine receptor 5)
- DST (dystonin)
- DUSP22 (dual specificity phosphatase 22)
- DUSP7 (dual specificity phosphatase 7)
- H2BC8 (H2B clustered histone 8)
- HOXC5 (homeobox C5)
- ITPR2 (inositol 1,4,5-trisphosphate receptor type 2)
- KAZN (kazrin, periplakin interacting protein)
- LHCGR (luteinizing hormone/choriogonadotropin receptor)
- MOG (myelin oligodendrocyte glycoprotein)
- MVB12B (multivesicular body subunit 12B)
- NAV2 (neuron navigator 2)
- NPHP4 (nephrocystin 4)
- P2RY13 (purinergic receptor P2Y13)
- PLS1 (plastin 1)
- PLXNB2 (plexin B2)
- PTMA (prothymosin alpha)
- TCP11L1 (t-complex 11 like 1)
- ZSCAN32 (zinc finger and SCAN domain containing 32)

Down-regulated or lower (55):
ABHD2 ADCK2 ADRB3 APBA1 ARFIP1 ATAD3A BSPRY BZW1 C6orf62 CALML5 CAPRIN2 CDK10 CES2 CHI3L1 CLPTM1 CNTNAP1 COBLL1 CORIN CROCC CYP51A1 DDX6 DERA DICER1 DLG3 DPP6
EML3 EPOR ERG FBXO9 FHL2 FKBP4 FPGT GORASP2 GPX3 HCG4B HOXA10 IGFBP1 IGFBP2 KCNJ12 KDELR2 MRPL19 NCK2 NREP NUDT21 PRKACA PUM2 RFX5 RIGI SESN1 SLC14A2
SPEN TNIP1 URI1 ZKSCAN5 ZNF586
